# YEATS4

Organism: Homo sapiens
Source: CM4AI KOLF21J CRISPRi Gene Perturbation Atlas, Harmonizome

Up-regulated genes (288):
ABCB11, ACO2, ACSL5, ADAM11, ADAM33, ADAMTS16, ADRA1A, ADRA2B, AGBL1, AHNAK, ALDH8A1, AMER2, AMER3, ANKDD1B, ARG1, ARHGAP9, ARHGDIG, ARHGEF33, ARL13A, ARMC12, ATP12A, ATP13A4, AURKAIP1, BAG3, BCO2,
BEAN1, BIN2, BMP1, BMP8A, BRINP3, BTBD18, BTG2, C11orf16, C12orf42, C16orf54, C1QTNF7, CABLES1, CACNA1B, CALCA, CATIP, CBFA2T3, CBLIF, CBX8, CCDC158, CCDC66, CCR4, CD226, CDC42EP2, CDHR2, CELF6,
CEMIP2, CEND1, CFAP206, CFAP45, CFAP74, CFAP99, CHCT1, CHST11, CIMAP1D, CLCF1, CLEC4A, CLNK, CLUL1, COL15A1, CRYBA1, CXCR2, CYP2S1, CYP3A43, DAND5, DEUP1, DKK2, DNAJB2, DNAJC22, DRICH1, DUOX1,
DUSP23, ECHDC1, EEF2KMT, ELL3, EPHA7, ERFE, ESPNL, ETFDH, ETFRF1, EXOC1L, FAM167A, FAM209B, FBP2, FCER1G, FCRL5, FGF16, FGF21, FIMP1, FNDC11, FRAT1, FRMPD1, FZD9, GABBR2, GALNT16, GAREM1,
GATAD2A, GBE1, GBP4, GCM2, GFPT1, GJD3, GLYAT, GOLGA6L7, GPR149, GPRASP3, GRAMD2A, H2BC1, H2BC26, H4C14, HBEGF, HIGD1C, HMX2, HSD11B1, HSPB9, IFNGR1, IGIP, IL27, IL40, IRF8, IRX3,
ISM2, KCNH6, KCNK15, KCNRG, KCNV2, KIRREL2, KLK1, KRT222, KRT7, L3MBTL2, LAMB3, LAMB4, LANCL3, LDHD, LDLRAD2, LMOD3, LONRF2, LRAT, LRP4, LRRD1, LYPD5, MAGEA4, MAGIX, MAML2, MAN2B2,
MAP1A, MEGF10-DT, MLLT6, MMP19, MMP21, MMP28, MS4A13, MSC, MTHFR, MXD1, MYL11, MYOT, NABP1, NDNF, NEURL2, NGEF, NKX3-1, NPFF, NPPA, NYX, OAS2, OPRK1, OTOA, P2RY12, P2RY8,
PADI3, PCDHB16, PCSK1N, PCSK5, PDZD2, PGR, PIK3R6, PIWIL1, PLA2G10, PLOD2, PLSCR2, PNOC, PNPLA5, PRKAG3, PSAT1, PTGDS, PTK2B, PTK6, PZP, QRFP, R3HDML, RAB11FIP1, RAB44, RAD51AP2, RANBP3L,
RAPGEF4, REC114, REELD1, RESF1, RGS8, ROM1, RPL41, RSPH1, RSPH14, RUMY3, S100Z, S1PR1, SAP30BP, SCN10A, SCN7A, SCRT2, SERGEF, SERPINA6, SERPIND1, SIRT2, SLC11A1, SLC15A5, SLC16A6, SLC25A38, SLC28A2,
SLC44A3, SLC45A1, SLC47A2, SLC6A2, SMIM41, SNPH, SNRNP70, SNUPN, SNX31, SPATA45, SPMIP10, SPNS3, STARD6, STARD8, SULT1C4, SULT6B1, SUPV3L1, TACR2, TAF9B, TAS2R19, TBC1D10C, TBX15, TBXT, TDRD6, TEKT3,
TEX14, TF, TFB1M, TGM6, THRSP, TICAM1, TIGD3, TMEM190, TMEM204, TMEM221, TMEM229A, TMEM229B, TMEM255A, TMEM38B, TMEM82, TMPRSS11A, TOMM20L, TP73, TRIM17, TRIM72, TSGA13, TSPAN19, TSSK6, TTLL2, UNC5CL,
UPB1, UPK1B, USP24, VARS1, WAS, WFDC8, ZBTB14, ZC3H12A, ZCCHC12, ZFYVE1, ZNF112, ZNF212, ZSCAN20
